Gene list: CRCGN012_HEPG2_24H:O10
Species: Homo sapiens
Database: Harmonizome dataset Carcinogenome Chemical Perturbation Carcinogenicity Signatures
Description: hydrochlorothiazide 4.95 um perturbation at 24 h in HEPG2 (Carcinogenome)
Set type: small molecule perturbation
Association: gene-small molecule perturbation associations by differential expression of gene following small molecule perturbation
Measurement: gene expression by L1000 assay

Increased expression (24):
- ABCC5 (ATP binding cassette subfamily C member 5)
- MLLT11 (MLLT11 transcription factor 7 cofactor)
- CLPX (caseinolytic mitochondrial matrix peptidase chaperone subunit X)
- CIAO3 (cytosolic iron-sulfur assembly component 3)
- ANO1 (anoctamin 1)
- DYNLT3 (dynein light chain Tctex-type 3)
- BZW2 (basic leucine zipper and W2 domains 2)
- VGLL4 (vestigial like family member 4)
- CARMIL1 (capping protein regulator and myosin 1 linker 1)
- GSTZ1 (glutathione S-transferase zeta 1)
- RPP38 (ribonuclease P/MRP subunit p38)
- ADRB2 (adrenoceptor beta 2)
- CYCS (cytochrome c, somatic)
- CSK (C-terminal Src kinase)
- DNAJB2 (DnaJ heat shock protein family (Hsp40) member B2)
- MYLK (myosin light chain kinase)
- VPS28 (VPS28 subunit of ESCRT-I)
- LYN (LYN proto-oncogene, Src family tyrosine kinase)
- SRC (SRC proto-oncogene, non-receptor tyrosine kinase)
- NOSIP (nitric oxide synthase interacting protein)
- ANTKMT (adenine nucleotide translocase lysine methyltransferase)
- MICALL1 (MICAL like 1)
- TGFB3 (transforming growth factor beta 3)
- UBQLN2 (ubiquilin 2)

Decreased expression (26):
LDHD IARS2 ZNF586 TARBP1 SLC35F2 TLE1 HAT1 CCNB2 MRPS2 ST6GALNAC2 NT5DC2 BPHL PCNA GNAS PDHX POM121L2 HERC3 LAP3 UCP1 SPAM1 EGF DNM1L SPINT4 ZP2 ZNF571
CEP41
